Organism: Homo sapiens
Source: Enrichr library L1000 Kinase and GPCR Perturbations
Set type: genes differentially expressed after knockdown, knockout, mutation or overexpression of the named gene
Resource: https://clue.io/

Up-regulated or higher (300):
MGAT1, MYO7B, DCAKD, PPY2P, PRAMEF10, PCDHA6, TAF1B, BCKDK, MEGF9, ZNF639, LRP2BP, USP32, UNC5B, TMEM161A, CDIP1, AICDA, ETV2, MBTD1, TUBB7P, MEF2D, LDLR, PCDHGA11, NEUROG3, YJU2B, BFSP2,
TRAPPC6A, ZNF771, GRM2, SHFL, SOX1, SAMD14, TRABD, ALDOB, PCDHB17P, MAP2K7, EDA, CBLIF, MEOX2, CD47, PMM1, AVPR1A, ARSJ, PEX16, PRRG2, MICAL2, TTC38, MTMR10, TMEM248, VIL1, RNF7,
P2RY4, RAPGEF4, BICDL1, PRSS50, RACK1, MED25, TARS1, ONECUT1, UCP1, TMEM41B, TPM3, TM4SF5, DOP1B, SMAD5-AS1, AGBL3, ALDH1B1, TMEM208, ZNF668, BLCAP, MTHFR, CDX2, MAP2K5, ACACB, IFT122, PPP1R2C,
H4C6, LZTS1, CFAP46, KRT36, IGHA1, INTS1, TLL2, ZNF440, APBB1, GABARAPL3, LOC100130354, KLK13, KANK3, CDR1, EPM2A, AVIL, MYOT, NUDT15, GJB1, GJA5, BMP10, GSDMB, PVR, BCAP29, AMBP,
MAGEB3, SHC1, TBX4, CYP46A1, BAZ2B, KIAA0753, THPO, KRTAP2-4, LIAS, GDAP2, TRPM1, PDE1C, MAPK7, HTRA1, ST8SIA3, STUB1, CASP10, GNAT3, HSPB3, ZMAT5, NUDCD3, CACNA1G, CBLB, TXNIP, MYH1,
OMP, H4C7, H2AC18, SIGLEC9, HLA-DMA, HOXD12, ZFP36, AGFG1, CRHR2, DENND2D, ADRA1D, ATP4A, H1-1, OR2F2, ZNF613, IGFBP2, COQ8B, ALOX12P2, GRIK3, SCN8A, OR3A1, MUC2, COL6A1, PRMT2, MAGEC3,
NEU3, SERINC3, BET1L, SPEG, ADCY9, POFUT2, SPAM1, CANT1, GLG1, SAMD4B, TRAPPC9, ANGPTL7, ELSPBP1, COX6A2, OR11A1, INHBE, PIN1, RFX1, HTR4, ADGRG3, LOC100287590, TULP1, GTPBP1, APIP, ZNF155,
CAPN11, INSIG1, H3C8, KIAA0087, SMG7-AS1, CRYGB, PKD1, PRKN, IL22RA1, OBSCN, UCN, TAFAZZIN, SLC2A4, TRADD, ZNF280B, DRD5, FPR3, CD93, DMPK, BET1, NOTCH1, NKX2-5, RIPK4, SLC9A3, ELOA2,
ZC3H7B, THOC1, TJP3, MUC3A, SPATA1, GRM3, SLC39A14, DNAI4, NCSTN, MFGE8, TNXB, MLLT1, CYP2C9, NOL7, MEGF8, OSBP, CUEDC2, MGC13053, NIPBL, TGIF2, TIMP2, ALX4, CXCL2, OR3A3, TECTA,
HS1BP3, CYRIB, ROPN1B, LAMTOR5, VDR, PYGM, VPS13B, GRM1, MAFK, SPP1, ZNF205-AS1, COL8A1, CHTOP, LMTK1, PPIL6, KRT12, ATP4B, HEXA, DNMT3A, AVPR2, LRRC2, PDGFB, FSCN2, ASMTL-AS1, LDB3,
LMO4, GLI2, GH1, CDON, CHRNA4, XYLB, DEPTOR, NEUROD2, DRD1, TMEM187, KDSR, CRYBG2, FRMPD4, PRKCE, TDRKH, LPAL2, GP9, DYNC1I2, RUSF1, DGKQ, B3GALT1, PISD, MASP1, MRPL4, DRD2,
AANAT, TAOK2, ELL, KATNBL1, TP53I11, OSBPL1A, PPP1R37, SLC1A7, TRPC1, SPPL2B, HLCS, MAD1L1, GABRA6, CMKLR1, TMBIM1, ATP6V1C1, ILF3, SIGLEC8, CDHR5, TEX12, AFDN, P2RX6, AKIRIN1, MKRN7P, HCG9

Down-regulated or lower (300):
HOXB13, DONSON, GPATCH4, ZNF586, PFKFB2, TRAF2, NACA, FXN, CTC1, NCKAP1, ANKS1B, CCNB1, SDHB, CDT1, GFOD2, GTSE1, LLGL1, NEUROD6, RSU1, TCEAL1, BRCA1, CHAC1, SNRNP27, KIF20A, MCM2,
CXCR3, XPA, TRA2B, HTR2A, KCNQ3, TBC1D19, JADE1, CEP350, CNOT1, CCDC86, ARRB1, CA5BP1, FOXD2, C9orf78, AKAP6, DNTTIP2, NDUFA2, GSTT2, NES, SOX4, KIF18B, TROAP, TIMELESS, SLC18A1, FSCN3,
CD8B, CDK4, SMAD6, ASTN1, IFNA6, PIK3C3, GPR75, LANCL2, LYRM1, PAX4, IFNA17, LINC00474, DENND4C, NHEJ1, RAD17, FAM162A, CEACAM4, PTTG3P, JMJD7, MCTP2, DHODH, FUBP1, TAF6L, HLA-DMB, BPI,
SMG6, PAK4, KDM4C, CNTN1, NCOA4, MAP3K9, TAS2R16, BECN1, ZNF510, NRF1, IGKV1D-8, CDC123, NDC80, PSMD12, CAPZA1, CELF3, C1QL1, CRYGD, C1orf21, CBL, GET3, LUC7L2, ERLIN2, HSPA4L, HS3ST1,
ABL1, STMN1, ZNF8, CD101, PCNA, HMGXB3, PARP1, LBR, PTPN11, ATF7, HOXC13, DHX29, TRPV5, MYOD1, MIEF1, CDH18, PEX12, ADAM22, BANF1, DZIP3, OR52A1, MATR3, PSMB1, TOR1AIP1, EXOSC2,
DCLRE1B, ATXN7, KIF15, CCDC82, SCAPER, TCL6, ASCC3, IK, TSC22D2, KIF5A, NDRG4, FANCI, GMCL1, KIR3DX1, NPY2R, EXOSC9, RPP30, NUMA1, WNT4, SOS2, PHF8, PLAC4, RPS24, RBBP5, RNF126P1,
GP6, BRIP1, NSD3, LOC100128640, PAK1, BIRC5, WLS, NEBL, RAB28, GIN1, TRAIP, GAGE1, MMS19, EIF4B, DMTN, MCM3, STAP2, RPL32, SUPT7L, CAMK2G, KRT10, LDB2, ALOXE3, RAD54B, DCAF1,
UNC45A, POLA1, LOC79015, THAP11, MAU2, SNX1, NRDC, ACSBG1, KCNV1, PPM1G, ZW10, CTDSPL, PPP2R5D, TSFM, LYN, OTOF, NCAPG2, PRC1, CYP26B1, FEV, PCLAF, ARHGEF17, ANXA7, SRSF2, PTPN6,
ATG3, SERP1, GART, EMID1, SNHG20, DDX52, HLA-DRB6, FAM224A, HADH, CENPE, SLC39A9, HTR7P1, ZBTB25, SLC17A2, SYT2, MAP3K6, TLK2, CDH20, MORC3, DLGAP5, PIGC, SDF2, LPAR3, TRIM27, KBTBD4,
KMT5B, PPP2R3A, DCHS2, GMEB1, CTNNA2, SLF2, PIMREG, MTCL2, EMC1, PTGIR, MAMLD1, FOXRED2, SMARCA2, IGHG1, PIP5K1A, CDC45, HSPA8, KLHL28, HSP90AA1, KIF2C, MTDH, DDB1, ZNF552, GABRA3, KDM5B,
PTTG1, ANXA2P3, DICER1, CFAP70, ANO1, CYREN, PAN2, FBXO41, RPGR, OMG, RPL13P5, ORC5, KCNH2, GGA1, CHST3, KRTAP4-7, EXO1, ITSN2, RABL3, RABIF, BUB1, SLC7A6, POM121, DDX27, LSG1,
ATP5MF, ASCL1, H2AZ1, NUP88, COL18A1, STAM2, ZMIZ2, CHEK2, SLIT1, SNRPE, REV1, ACAA1, NUBP2, KIF20B, TCP11, SCAND2P, LRCH1, WWC2, HAUS5, BIN3-IT1, EEA1, CEP76, RFC5, ERGIC3, KRT37

Gene set: OPN4 knockdown 96h PC3
